Gene list: CPC016 NPC 24H-irinotecan hydrochloride trihydrate-10.0
Species: Homo sapiens
Database: Enrichr library LINCS L1000 Chem Pert
Set type: genes differentially expressed after treatment with a drug or compound
Resource: https://clue.io/

Up-regulated or higher (43):
- PRDM2 (PR/SET domain 2)
- CXCR5 (C-X-C motif chemokine receptor 5)
- MSX1 (msh homeobox 1)
- ELOVL6 (ELOVL fatty acid elongase 6)
- HSPA1L (heat shock protein family A (Hsp70) member 1 like)
- PTPRC (protein tyrosine phosphatase receptor type C)
- ZNF10 (zinc finger protein 10)
- EPS8L1 (EPS8 signaling adaptor L1)
- UBE2C (ubiquitin conjugating enzyme E2 C)
- NR0B2 (nuclear receptor subfamily 0 group B member 2)
- MYCBP2 (MYC binding protein 2)
- XRCC4 (X-ray repair cross complementing 4)
- STUM (stum, mechanosensory transduction mediator homolog)
- HADHA (hydroxyacyl-CoA dehydrogenase trifunctional multienzyme complex subunit alpha)
- ITGBL1 (integrin subunit beta like 1)
- COL19A1 (collagen type XIX alpha 1 chain)
- IGHM (immunoglobulin heavy constant mu)
- APOE (apolipoprotein E)
- PLXNB2 (plexin B2)
- NR4A3 (nuclear receptor subfamily 4 group A member 3)
- PTMA (prothymosin alpha)
- ERG (ETS transcription factor ERG)
- CTBP2 (C-terminal binding protein 2)
- SH3BP5 (SH3 domain binding protein 5)
- DDB2 (damage specific DNA binding protein 2)
- LMX1B (LIM homeobox transcription factor 1 beta)
- ZNF646 (zinc finger protein 646)
- UBQLN2 (ubiquilin 2)
- PROM1 (prominin 1)
- WASHC3 (WASH complex subunit 3)
- HUS1 (HUS1 checkpoint clamp component)
- DTNA (dystrobrevin alpha)
- HAVCR1 (hepatitis A virus cellular receptor 1)
- CACNB2 (calcium voltage-gated channel auxiliary subunit beta 2)
- CTSE (cathepsin E)
- CEP170 (centrosomal protein 170)
- WSB2 (WD repeat and SOCS box containing 2)
- NR0B1 (nuclear receptor subfamily 0 group B member 1)
- THAP9 (THAP domain containing 9)
- JMJD7 (jumonji domain containing 7)
- ALDH3A1 (aldehyde dehydrogenase 3 family member A1)
- GYS1 (glycogen synthase 1)
- H2BC8 (H2B clustered histone 8)

Down-regulated or lower (89):
ACKR4 AK2 ALDH18A1 ANKRD36BP2 AP1S1 API5 APOC4 ARHGAP33 ARMCX6 ASCC3 ASGR2 ASMT ASPH ATP5MJ ATXN7L1 BAD BRCA2 BTN3A1 C2CD2 C2CD2L CACNA1A CADM4 CALB2 CAPRIN1 CASP1
CCDC170 CD55 CDC42BPA CDK10 CDK2 CEP104 CLEC7A CLN5 COLGALT2 CPNE6 CTNND1 CYP17A1 DCUN1D4 DHRS2 DNAH3 DNAJC9 DPYS ECEL1 ECPAS EEA1 EIF5A ELP3 EPB41L1 ESRP2 ESRRA
ESYT1 ETAA1 FGA GAPVD1 GRK3 GYG2 HBB HFE HOXB8 IFRD1 KCNA6 KIFBP LILRA6 LSR MEST MTFR1 MYL9 NR3C1 ODAD2 OXCT1 S100A13 STAMBP TIMM17B TJP1 YME1L1
ZNF395 ZNF783 ZNF787 ZNF79 ZNF862 ZNHIT2 ZNHIT3 ZNHIT6 ZPBP ZRSR2 ZSCAN12 ZSCAN16 ZYX ZZEF1
